Organism: Homo sapiens
Source: Enrichr library LINCS L1000 Chem Pert
Set type: genes differentially expressed after treatment with a drug or compound
Resource: https://clue.io/

Up-regulated or higher (30):
AGR2 ALDH1A1 ALOX5 AMIGO2 BLNK CA12 CADM1 CAMK2N1 DBT DHRS2 F13A1 FHL1 GOLGA8A GPX3 HCAR3 IGHM KRT19 LOC100272216 MFAP5 NEAT1 OBSL1 PCBP2 PNN PRR11 SYK
TCF4 TSPAN13 TXNIP XIST ZNF721

Down-regulated or lower (14):
CHIC2, EXT1, FSD1, IER3, KCNMA1, MYC, NTS, NXN, ODC1, PHLDA2, PLAT, RGS4, SOX9, TM4SF1

Set: LJP005 BT20 3H-tozasertib-10
